Organism: Mus musculus
Source: Enrichr library RNAseq Automatic GEO Signatures Mouse
Set type: genes differentially expressed between conditions of a GEO RNA-seq study

Up-regulated or higher (250):
Nod2, Pde4b, Herc6, Slpi, Tgtp2, Irf9, Plet1, Il17c, Irgm2, Ngp, Mmp25, Lrrc25, Gm43302, Slc6a14, Pik3r5, Mx2, Gbp5, Lyn, Ifi204, Ifi47, Ifi206, Gk, Herpud1, Cyp7b1, Plac8,
Exoc3l4, Tgtp1, Fcgr4, Gsap, Birc3, Dusp16, Iigp1, Rhox5, Pdpn, Muc13, Mthfd1l, Selp, Mndal, Slc39a10, Slc34a2, Nek6, Nlrc5, Cxcl9, Oas1a, Slc5a1, Tapbpl, Mmp8, Nfkb2, Krt23, Il18bp,
Etv6, Ceacam1, Tnip3, Tnfaip3, Il6, Psmb8, Spag16, Ackr1, Trex1, Clic4, Gm15280, B3galt5, Ifi44, Gm12250, H2-Q4, Oasl2, Irak3, Rsad2, Cebpd, Optn, Steap4, Slamf1, Usp18, Ifit2, Pik3ap1,
Ccr7, Adar, Ccl22, Ifit3b, Trim30d, Stat2, Ebi3, Tap1, Fscn2, Sh2d5, Gsdmd, Tnfrsf11b, Dhx58, Angpt2, Ifitm3, Lrg1, Trim34a, Slc28a3, Gbp4, Rnd1, Mt1, Ccl3, Serpina3f, Icam1, Tnf,
Rgs4, Stat1, Lif, Hck, Ifitm6, Gbp9, Ddx60, Smox, Cd40, Nampt, Ly6c1, Dusp2, Trib3, Ncoa7, Socs3, Isg15, Pfkfb3, Ifi209, Ifngr1, Eif2ak2, Pilrb1, Fpr2, Ly6a, Zc3h12a, Lacc1,
Itga5, Tnfsf9, Ptgs2, Ogfr, Slc7a11, Osmr, BC023105, Traf1, Iigp1c, Mt2, Ifi44l, Il12b, Slc15a3, Ifi203, Cybb, Ugcg, Oas1b, Gzmb, Mthfd2, Apol9a, Nos2, Il1rn, Cd47, Gbp6, Rigi,
Oas2, Sod2, Tlr2, Arid5a, Ifih1, Nfkbie, Nfasc, Lpgat1, Psme2, Mmp13, AI607873, Parp12, Casp4, Ccl4, Parp14, Las1l, Igtp, Irgm1, Oas1g, Trim30b, Tnip1, Gvin4, Itgb6, Ifi213, Zbp1,
Plekha4, Ifngr2, Ext1, Sprr2e, Gbp2b, Apol9b, Gbp3, Saa3, Stom, Susd6, Cd274, Gbp2, Igf2bp2, Ms4a6d, Cxcl1, Relb, Ccl2, Trak1, Ubd, Irf7, Clec4e, Ube2l6, Rtp4, Slfn4, Nfkbiz,
Chi3l1, Samd9l, Cxcl2, Mlkl, Txnrd1, Parp9, Tnfaip2, Csf2rb, Msr1, Mab21l3, Fas, Hdc, Phf11b, Ifi205, Chac1, Saa1, Rtn4rl2, Psmb10, Acod1, Trim30c, Gpr84, Timp1, Il36a, Bst2, Cxcl11,
Or2v1, Il4i1, Cxcl10, Gpr176, Ms4a4c, Ifi203-ps, Cmpk2, Ifi211, Helz2, Gm43802, Sprr2b, Csf3, Ptges, Lgals9, Cxcl3, Ifi35, Steap1, Rgs16, St6galnac5, Trim30a, Fmnl2, Ifit3, Gbp7, Ccl5, Gvin2

Down-regulated or lower (250):
Myb, Dock8, Hpgd, Kcnab2, Scrn3, Septin4, Tmie, Clec10a, Adgrl4, Slc25a45, Ptprb, Cd300lg, Mblac2, Smyd3, Cyfip2, Mcf2l, Pheta1, Epb41l1, Tlr5, Ovol2, Pld4, Epha1, Csf1r, Tef, Sh3glb2,
Slc44a2, Pck1, Atl2, Nfe2l3, Slc38a3, Il17re, Ophn1, Acadm, Ank, Ano7, Aplnr, Mycl, Map4k2, Pllp, Phkb, Copg2, Def8, Hadh, Ngef, Cyp2j9, Arhgef19, Exoc3l2, Serpinb8, Sfi1, Podxl,
Hectd3, Ctdspl, Greb1, Tektip1, Fads2, Dusp19, Rrm1, Sesn3, H2bc21, Paqr4, Anpep, Ghr, Arhgap18, Rap1gap, Camk1d, Golm1, Vwa8, Rom1, Ttc36, Dhcr7, Bsn, Sgsm2, Tmem35b, Gask1b, Slc9a9,
Cat, Stim1, Lyl1, Lzts1, Fancg, Tcf7, Crocc, Samd10, Acss1, Plch2, Wls, Cracr2b, Decr2, D3Ertd751e, Prss8, Tmem184a, Cdk5, Cbarp, Rbp7, Ptprs, Ntrk2, Ces2b, Ppcdc, Kif16b, Nipal3,
Sox18, Ermp1, Oma1, Pias3, Lgals12, Atp2a3, Srgap3, Slc46a1, Rab40b, Slc18b1, Cdc25b, Dact2, Etv1, Pxylp1, Lrrc56, Aqp8, Tst, Fut8, Tmem109, Aff3, Prkag2, Plekhg5, B3gnt8, Ndrg3, Kif13a,
Nudt1, Atosa, Ptpru, Afap1l2, Nol4l, Bmp6, Esyt3, Zfp7, Gdf10, Tyw1, Rpa1, Abca9, Crot, Trpm4, Hpcal1, Rnf167, Kif21a, Slc29a3, Col13a1, Sh3d19, Rassf9, Snx29, Pfkm, Arhgef28, Rasgrf2,
Plxna3, Osbpl1a, Aph1b, Hes6, Slc9d1, Pgap4, Pcolce2, Pla2g2c, Scnn1a, Plcd3, Gpt, Misp3, Dock9, Pard3, Thbd, Add2, Cbr3, Pitpnm3, Rflnb, Spire2, Rapgefl1, Rbbp8nl, Bicdl1, Lmntd2, Cryl1,
Sort1, Dut, Cd93, Sytl1, Hopx, Abca2, Sema3g, Dnai4, Bmpr1b, Pik3r2, Efna4, Reps2, Cyb561a3, Rasgrf1, Gpr34, Ppp1r3c, Ly6g6d, Ocrl, St3gal5, L1cam, Dnm1, Castor2, Mllt3, Maml3, Sytl5,
Adgrg1, Arhgap39, Inafm1, Rtkn, Nxpe5, Eef2k, Fam171a1, Cx3cr1, Clic5, Ncam1, Fam53b, Il15, Nr3c2, Vsig10, Tpcn1, Nkd2, Gal3st1, Pclo, Efnb2, Krt4, Gpd1l, Pdzrn4, Slitrk6, Sv2b, Rcan3,
Ripk4, Ern2, Lpcat2, Itgb7, Sord, Lrrc26, Rhpn2, Fcrl2, Gm14472, Tmem25, Espn, Slc67a1, Trim2, Slc25a35, Haus8, Shank2, Plxdc1, Unc5b, Scel, Lcmt1, Rbl2, Ano1, Sorbs2, Mrc2, Mknk2

Gene set: Cervical Lipopolysaccharide-Mediated Preterm Birth GSE98545 1
Study: GSE98545
